streptozocin-7193
Homo sapiens, Harmonizome dataset CMAP Signatures of Differentially Expressed Genes for Small Molecules

Set type: small molecule perturbation
Association: gene-small molecule associations by differential expression of gene following small molecule perturbation
Measurement: gene expression by microarray

Increased expression (98):
BMP1 SOX13 SLC8B1 SLC44A1 NDUFAF7 ARAP2 SEMA3F HSDL2 KPNA1 PRKCI KIAA0485 S100A11 POMT2 AHCYL2 TCP11L1 TNFRSF10B MTM1 RECQL5 PHC1 NNT H1-4 ACTL8 MBD3 CASP2 SCARB1
MAB21L4 CTNS EDA PLCH1 TSPAN1 FSTL3 RASSF1 AR RAB29 MSL3 CLN5 NMT2 PITPNM1 QTRT1 TGFB2 ELAC2 POFUT1 THBS1 ING4 SURF1 LZTFL1 NUBPL ALDH1B1 H2BC4 CASP3
DOK4 IKBKB FILIP1L HLA-DMA SPN B9D1 CDKN2A ZNF675 GM2A NPY1R WWP1 TTLL1 ZNF304 DXO MPP2 LARP6 MET TPM1 PLPBP ALDH3B2 EXOC7 STOML1 MLF1 RANBP1 IFT122
IREB2 REPS1 ZNF37BP DYSF PTGER3 NRSN2 CEMIP2 SMG1 TJP3 SOD2 SCAF4 COPS8 OR7E156P TRA2A C10orf88 ZSCAN31 DENND4A RAB28 COL5A1 MARS1 LYPD1 EXT1 GLS

Decreased expression (98):
MAFB, FMO4, SLC38A12, DNMT3A, DRAM1, HGSNAT, WDR19, RNF31, VGF, TLR5, VPS39, TOP6BL, ERN2, PGPEP1, PNPLA6, TCTN2, PLEKHO2, CAPN15, FAM53B, NBEAL2, KCNF1, ATAD5, GPATCH3, RPL7A, CGREF1,
RGP1, ZBTB39, PADI1, TIGD6, SCN1B, DNAJB2, RAB8B, LOC390998, EIF5A2, TCTA, COPS7B, GABRA2, FGGY, TRIM5, STRN4, DUSP8, DNAJC17, H2AC13, TSPAN5, LHX1, ELOVL4, ARID3A, PAIP2B, APOD, GUCY1B2,
SH2D4A, PARP16, ARHGEF1, CHKB, HLA-J, BPGM, TUBA3C, SDC3, CCDC25, ADGRE5, ATF7IP2, ZFP36, RPRM, ARSB, GFOD1, MINDY3, PPIP5K1, ZNF350, ZNF480, IMPDH1, SLC12A8, CHST12, SPATA7, NKAIN1, ARL15,
MED15, MEIS1, ZNF8, CNR2, USP27X, ALS2CL, FBXL6, VASH2, SLC22A14, FANCF, BCORL1, TBX19, BTBD2, FAM193A, MATK, KREMEN2, HOOK1, TRIM52, TRAF6, ZBTB48, EAF2, TMC5, KIZ
